Organism: Mus musculus
Source: Enrichr library SysMyo Muscle Gene Sets
Set type: genes differentially expressed in disease samples or models against controls
Resource: http://sys-myo.rhcloud.com/

Down-regulated or lower (130):
Asns Nup160 Ccnb1 Adcy1 Spin2c Rrp15 Slc35g1 Prtg Fam110d Ddx39a Nop58 Matn3 Rcc2 Slc1a3 Trim71 Nup107 Ly75 Gata5 Llgl2 Ddx20 Wdr36 Polr3g Naa25 Gnl3 Pus7
Rps6ka1 Prmt5 Wdr75 Cdc25c Lgi2 Nolc1 Arhgap1 Tfrc Cfc1 Tars1 Fndc3c1 Kars1 Nudcd1 Cck Cstf2 Asb12 Bop1 Plac8 Ca14 Tacc3 Lrrc59 Ccnf Smyd5 Cadm1 Sdad1
Gldc Mybbp1a Aars1 Gnl2 Noc4l Fcmr Lyar Ncbp1 Mylpf Dph5 Dok4 Bysl Ltv1 Nsun2 Etv2 Ddx1 Blm Nup85 Wdr43 Rmp64 Ddt Impact Afdn Fbxo5 Lin28a
Rcc1 Rps6ka6 Gm4204 Bmp5 Chd1l Dus1l Etf1 Mars1 Fen1 BC055324 Aaas Slc30a2 Mthfd2 Ddx21 Rrs1 Pnn Tube1 Abce1 Gspt1 Paxip1 Selenoi Psrc1 Itgb1bp2 Bub1 Ccne1
Ppan Hmga2 Alcam Ccp110 Vnn1 Dusp9 Srsf2 Igf2bp1 Adsl Ppat Pspc1 Cdc7 Pno1 Snrpa1 Rsl1d1 Srfbp1 Kif20a Ccdc86 Rrp1b Rrp12 Ncapg Psmd1 Aurkb Ddx10 Ca4
Sall4 Lmod1 Ccdc141 Grwd1 Rassf5

Gene set: MGS1312 Murine left ventricle E12p5 v E9p5 GSE51483
Study: GSE51483
